GENES_CORRELATED_WITH_ATIC_DEPENDENCY
Homo sapiens, MSigDB 2026.2.Hs, computational perturbation signatures

Genes correlated with the sensitivity to CRISPR knockdown of gene ATIC. The procedure to generate this gene set is as follows: we began by generating a CRISPR sensitivity vector using the negative relative cell viability readouts from the DepMap CRISPR screen (release 25Q3, Broad Institute) for gene ATIC. We aligned this dependency data with DepMap global mRNA expression data (CCLE mRNA, release 25Q3), retaining only the 1,106 cell lines present in both datasets. The overlapping samples were randomly partitioned into a Training Set (66%) and a Test Set (34%). Using an information-theoretic association metric, we quantified the association between the CRISPR dependency target and the mRNA expression of every gene in the training set. This process ranked genes based on how closely their expression aligned with the specific gene ATIC CRISPR dependency. Subsequently, we performed a gene set optimization procedure. Using varying numbers of the top-ranked genes we constructed candidate gene signatures. We then computed the association of their ssGSEA-derived enrichment scores against the CRISPR target, and identified the gene set size that maximized the association score in the training data. This procedure defined the final genetic perturbation-based gene set for gene ATIC. Finally, we validated the gene set against the target in the test set to ensure it exceeded a minimum association threshold (0.20).

Members (40):
- ABHD18 (abhydrolase domain containing 18)
- ADM5 (adrenomedullin 5 (putative))
- ARHGAP4 (Rho GTPase activating protein 4)
- BLM (BLM RecQ like helicase)
- BRI3BP (BRI3 binding protein)
- CCDC88C (coiled-coil and HOOK domain protein 88C)
- COQ8A (coenzyme Q8A)
- CORO1A (coronin 1A)
- CORO7 (coronin 7)
- EPB41 (erythrocyte membrane protein band 4.1)
- FBXO41 (F-box protein 41)
- FCHO1 (FCH and mu domain containing endocytic adaptor 1)
- GTF3A (general transcription factor IIIA)
- IQCB1 (IQ motif containing B1)
- KIF21B (kinesin family member 21B)
- KLHL32 (kelch like family member 32)
- LAT2 (linker for activation of T cells family member 2)
- LBR (lamin B receptor)
- MARS2 (methionyl-tRNA synthetase 2, mitochondrial)
- MYB (MYB proto-oncogene, transcription factor)
- NBEAL2 (neurobeachin like 2)
- NEU3 (neuraminidase 3)
- NUP210 (nucleoporin 210)
- PAN3 (poly(A) specific ribonuclease subunit PAN3)
- POLR1D (RNA polymerase I and III subunit D)
- POU2F1 (POU class 2 homeobox 1)
- PROSER1 (proline and serine rich 1)
- RBM38 (RNA binding motif protein 38)
- RMND5A (required for meiotic nuclear division 5 homolog A)
- RPIA (ribose 5-phosphate isomerase A)
- SEPTIN6 (septin 6)
- SETDB2 (SET domain bifurcated histone lysine methyltransferase 2)
- SLAIN1 (SLAIN family member 1)
- SLC25A19 (solute carrier family 25 member 19)
- ST6GAL1 (ST6 beta-galactoside alpha-2,6-sialyltransferase 1)
- STRBP (spermatid perinuclear RNA binding protein)
- TMC6 (transmembrane channel like 6)
- TMC8 (transmembrane channel like 8)
- ZBED4 (zinc finger BED-type containing 4)
- ZNF138 (zinc finger protein 138)
